Gene list: metrizamide-1318
Species: Homo sapiens
Database: Harmonizome dataset CMAP Signatures of Differentially Expressed Genes for Small Molecules
Set type: small molecule perturbation
Association: gene-small molecule associations by differential expression of gene following small molecule perturbation
Measurement: gene expression by microarray

Increased expression (99):
ACOX3 ALAD AP4S1 AQP1 ARPP19 ATP6V1C1 BAG4 BCAT1 BTG2 C22orf46P C6orf62 CAPN2 CASP2 CBL CBR1 CCNG2 CDV3 CELF1 CELSR1 CEP290 CHML CLIC4 CRISPLD2 DBT DDX3X
DNAJB4 DUSP3 ERN2 FCF1 GALC GTF2I H3C10 HIPK3 HSF1 HSF2 HYAL2 IKZF5 INCENP INO80B IPO8 ITGA2 IZUMO4 LPAR1 LYST MAP4 MAPK14 MDM2 MED28 MEFV MFAP3
MRM1 MTFR1 NADK NCOA3 NCS1 NFYA NMT1 PCYT2 PENK PEX10 PICALM PIP4K2B PLK4 PNRC1 POM121L2 PRKAR1A PTK2B PTPN11 RAB6A RASA3 RCAN1 RNF141 RNGTT RPAP2 RRP12
SCAMP1 SCD SDC2 SKP2 SLC30A5 SLC4A7 SOD2 SOS2 SPR STAT1 STX16 SVIL SYNJ1 TLR8 TNFSF14 TPR TRIM36 VCPIP1 VPS37A XYLT2 YTHDC1 YWHAZ ZFYVE16 ZNF37BP

Decreased expression (99):
DHTKD1, MLC1, DHRS9, EEF1A2, PITPNM1, SLC17A5, HINFP, SLITRK5, ATG16L1, SAMD9, ZNF34, LAMP5, MED15, TNNT1, SIDT1, AP5S1, RNF122, FAM222B, SLC4A2, DNAL4, RPAP1, DVL1, SEMA4D, EXD2, STEEP1,
INF2, TRIM26, HP, CRADD, HPS6, CD3D, GRINA, SPAG4, ACP3, ZNF767P, ULK1, ATP6V0E2, COL9A2, CCDC25, HYAL3, RNF167, ARID5A, ZNF571, UBQLN4, MMP2, TINF2, KIAA0753, C8orf44, RPS6KA4, POLH,
BAHD1, MFSD12, FAM50B, NTSR1, SAP30L, SPINK2, MID1IP1, DECR2, TBCCD1, TRAPPC14, CISH, CAMTA2, TMEM184B, YEATS4, WWC3, CIDEB, CHST10, STIMATE, ARHGAP4, LOC157562, TMEM187, APOLD1, DUSP2, MAST3, ANKRD40,
FADS2, CTDNEP1, NSD1, SARS2, FOSL1, CUL9, IGSF6, DYSF, IMPDH1, ZMAT5, FBRS, CD1D, SNHG20, SPOUT1, STAG3L1, PPIP5K1, THEM6, RPS6KB2, NKRF, TSPAN32, HDAC5, EPHB6, TLE5, ATG4A
